Organism: Homo sapiens
Source: Harmonizome dataset Carcinogenome Chemical Perturbation Carcinogenicity Signatures
Set type: small molecule perturbation
Association: gene-small molecule perturbation associations by differential expression of gene following small molecule perturbation
Measurement: gene expression by L1000 assay

Increased expression (28):
- LAGE3 (L antigen family member 3)
- BACE2 (beta-secretase 2)
- CIAO3 (cytosolic iron-sulfur assembly component 3)
- TLR4 (toll like receptor 4)
- UBQLN2 (ubiquilin 2)
- RPP38 (ribonuclease P/MRP subunit p38)
- INPP4B (inositol polyphosphate-4-phosphatase type II B)
- PPARG (peroxisome proliferator activated receptor gamma)
- NUDT9 (nudix hydrolase 9)
- GNAI1 (G protein subunit alpha i1)
- RRS1 (regulator of ribosome synthesis 1)
- NOTCH1 (notch receptor 1)
- PMM2 (phosphomannomutase 2)
- CCNF (cyclin F)
- IKBKE (inhibitor of nuclear factor kappa B kinase subunit epsilon)
- NMU (neuromedin U)
- CEBPD (CCAAT enhancer binding protein delta)
- WDR7 (WD repeat domain 7)
- CTDP1 (CTD phosphatase 1)
- ARID4B (AT-rich interaction domain 4B)
- SNCA (synuclein alpha)
- EVL (Enah/Vasp-like)
- JADE2 (jade family PHD finger 2)
- GPER1 (G protein-coupled estrogen receptor 1)
- KDM8 (lysine demethylase 8 (putative))
- NOSIP (nitric oxide synthase interacting protein)
- FBXL2 (F-box and leucine rich repeat protein 2)
- MAGEA6 (MAGE family member A6)

Decreased expression (28):
LDHD GOLT1B PPP2R3C PCNA NT5DC2 ZNF586 IARS2 MAP7 NR2F6 NRIP1 SUPV3L1 PKIG DERA HEATR1 SLC35F2 CCNB2 JPT2 WASHC4 ZNF134 EXT1 LXN FAT2 ZNF587B S1PR5 MVP
IL18RAP TVP23B CENPE

Gene list: CRCGN011_HEPG2_24H:B22
gemfibrozil 5.03 um perturbation at 24 h in HEPG2 (Carcinogenome)
